Perturbed factor: Bhlha9 (DataSet_11_016)
Species: Mus musculus
Database: KnockTF
Method: differential expression after knockdown or knockout of a transcription factor or cofactor; direction is not given

Most changed genes, in the source's order (500):
Alb Serpina1b Serpina6 Ambp Nhlh2 Afp Itih2 Serpina1c Tasl2 Corin Ttr Plg Fgb Fgg Sox2ot Aldh1a1 St18 Bhmt Cadps Duoxa2 Serpinf2 Serpina3g Apoa1 Rai2 Lect2
A930001A20Rik Vsig8 Apof Zfp879 Tfec Slc44a3 C3 Myl1 Htr2b Fundc2b Apom Sprr2f Pla2g2a Cryga Sfn Tceal7 Krtap6-5 Tdpoz1 Tmigd1 Ca6 Lhx5 Ly6f Leap2 Chodl Spink12
4931406H21Rik 6330415B21Rik Spib Serpina10 Krt20 Oit3 Ubd Uchl4 Pldi Rnf43 Prdm8 Foxg1 Dlgap2 Fbxw21 Macc1 Neurog3 Gm12992 Me3 Tcstv2c Mos Prmt8 Pla2g7 Cidec Zfp551 Scg2
Fabp2 Cylc2 D930028M14Rik Krtap7-1 Ccdc146 Frmd3 Or8b12i Cpeb1 Efcab9 Ugt2b5 Rsph4a 2810454H06Rik 9130024F11Rik Ccl22 1700030C10Rik Clec4a3 Scube2 Cyp2c65 Scg3 Gcgr Syce3 Rln1 Apoa2 Map3k7cl Olig1
Spinkl Speer6-ps1 H2-T13 Ecm2 Ppp1r17 Ambn 4932702P03Rik 4930431F12Rik Aadac Tslp Gm16551 Cckar Pik3c2g Fosb Pah 4921511C10Rik Vmn1r172 Efcab6 Pnliprp1 Ccin D830026I12Rik Ubtfl1 5730412P04Rik Cel Slc25a35
Calcoco2 Mcpt1 Gzmd D7Ertd443e Ccr7 Ear4 Il1r1 Krt26 Duoxa1 Tex21 Dcst1 Nlrp10 4930565D16Rik Hcn2 1700113H08Rik Bpifc Krt31 Cyp4x1 A330033J07Rik Ildr1 Tmem154 1700020A23Rik Pnliprp2 Cpb2 Lmod3
Vrtn Cfhr1 Fgl1 Slc5a7 Tecrl Adam2 Crygd Sdr16c6 Rgs4 C730027H18Rik Prss42 Krtap4-6 Mmp1a Pdzk1 Prl5a1 Rgs1 Rcan2 4930550C14Rik Mocos Myf6 Tff2 Luzp2 Galntl5 Gcg Scg5
Paqr4 Acot4 4933429K18Rik Vmn1r50 Defb41 Vwce P2ry12 Hspb3 2310001H17Rik Gys2 Crygn Rdh1 Fabp7 Bpifa1 Bnipl Tmem182 5330411J11Rik Ccnb3 Glra4 Slc15a1 Slc25a54 Grm3 Odam Serpinb2 Abca14
5530400C23Rik Prame62 Pkp1 Il24 Msh4 4933402C06Rik Nt5c1b C730036E19Rik Npb Asb12 Klk1b24 Enthd1 Slc22a4 4930413E15Rik 1110015O18Rik Glt6d2 Prkag3 Ptger4 Gm5891 Vnn3 Ugt2b1 Cyp2c39 4930478L05Rik Arhgap22 Nlrp4a
Banf2 Gpr34 Adamdec1 2900057B20Rik Timm8a2 Foxa1 Slc39a5 Neurod6 Neu3 Ifnlr1 Ces1e Panx2 Ankrd33 Olig3 Akr1c13 Foxj1 Snap25 Rgn 2310034O05Rik Tnxb Ccdc81 Qpct Gjb6 Mrgpra1 Gstt4
Slco6b1 Mageb16 Ugt8a Tst Aox4 Nkx6-1 Cfhr2 4930513O06Rik Otop1 Klre1 Smpx Filip1 Kcnh5 Ch25h Vtn Kis2 Rimbp3 Dennd2d Tmed11 Ntn3 Vmn2r84 Ppp1r27 Tex12 Hsfy2 Pcdhb18
Adh6a Ccdc175 Myh7 Dpm3 Cxcr5 Neurod4 Sult2a2 Bst2 Spam1 Ifi47 1700006A11Rik Cts3 Prr16 Cd5l Grin2a Alox12e Slc4a5 Il10 Tex22 Cimip6 Rhbdl3 Krtap4-16 Fga Cacng5 4930452G13Rik
F12 Ptgs2 Defb6 Prg2 M1ap S100a8 Cts6 Cabp7 4933430H16Rik Isg20 Bdkrb1 Klra21 4930511A02Rik Ing4 D6Ertd527e Arhgap8 BC018473 Cdhr2 Tnnc1 C1qtnf3 A930017M01Rik Lce1l Prss39 Slc35f3 C530044C16Rik
B130024G19Rik Gm2762 Serpina3m Gzme Rnf183 Ccr1l1 Olig2 Sdcbp2 E230025N22Rik Papln Vmn1r47 Krtdap Sntg1 Krtap16-1 Ano8 Mmp10 Cyp3a11 Otof 4930465K10Rik Sdsl Nr1h4 Lyzl4 Defb7 Tsga13 Piwil4
Susd3 Napsa Gpr37 Lrg1 Myh14 Clec4b1 Ranbp3l Cyp2c68 Cfap263 Gm6225 Akr1c19 Scel Defb35 Acox2 Slc44a4 Gdf10 Tas2r119 Grik2 Pla2g12b Cd209a Agr3 Mc2r Slc13a1 1700111N16Rik 0610038B21Rik
Lrrc52 Trex2 Syce1 Ifna1 Htr4 Asb15 Adam32 Gpat2 Kcnn2 4930546C10Rik Drc1 Serpind1 5830428M24Rik Prl6a1 Gm20611 Cd2 Tchhl1 4933440M02Rik Rspo4 8430437L04Rik Lrit1 Nr3c2 Bco2 Dram1 9430041J12Rik
Acsm1 Ttc36 Rgs7 Ang3 Zp1 Tinag Inhbc Slc2a6 Hcrtr2 9630013A20Rik Tlr6 Nat3 Htr3b Mgam P2ry14 Slc22a27 Myh3 Cfap144 Gpr176 Hmx3 Figla 4930526L06Rik Tpsg1 Onecut1 Arl13a
1700080N15Rik Lrrc24 Gimap3 Celf5 Il6ra Nat1 Hephl1 Ugt2b34 Tnmd Cd79a Tph2 Hepacam2 4932412D23Rik Il17a Clec3b B3gat2 Gsdmcl-ps Gcm1 Gp6 Glra1 Lrp3 Reln Gltd3 Myh2 Sprr2k
Ypel4 Gm14743 Myod1 Nr1d1 Coxfa4l3 Myl4 Egfem1 2410021H03Rik Ampd1 Sult3a1 Creb3l3 Mylk4 9430021M05Rik 2010308F09Rik Apob Il4 Prl7b1 Hsd3b3 Defb8 Cd36 Pdzrn4 Serpina7 Klhdc1 Padi4 4933411K16Rik
Cd8b1 Defb42 Ccdc110 Ramp3 Hpx Gm19990 Dnajb8 4933436H12Rik Gpx6 Icam5 Lipi 2310002L09Rik H2-M9 Clec4f 4833428L15Rik C1qa Apoa5 Or52b1 Vmn1r58 Klb Unc5d Vmn2r10 4933402J15Rik Agrp Aldh1b1
